Organism: Homo sapiens
Source: Enrichr library LINCS L1000 Chem Pert
Set type: genes differentially expressed after treatment with a drug or compound
Resource: https://clue.io/

Up-regulated or higher (61):
- GLDC (glycine decarboxylase)
- SCGB2A1 (secretoglobin family 2A member 1)
- ZNF292 (zinc finger protein 292)
- MAFF (MAF bZIP transcription factor F)
- ELOVL2 (ELOVL fatty acid elongase 2)
- CENPE (centromere protein E)
- CDKN1B (cyclin dependent kinase inhibitor 1B)
- KIF20A (kinesin family member 20A)
- TSPAN12 (tetraspanin 12)
- GARRE1 (granule associated Rac and RHOG effector 1)
- MAGEA12 (MAGE family member A12)
- CHI3L1 (chitinase 3 like 1)
- HOXB2 (homeobox B2)
- SHOX2 (SHOX homeobox 2)
- SPARCL1 (SPARC like 1)
- GRB7 (growth factor receptor bound protein 7)
- MECOM (MDS1 and EVI1 complex locus)
- ABCA5 (ATP binding cassette subfamily A member 5)
- GABBR2 (gamma-aminobutyric acid type B receptor subunit 2)
- ARID5B (AT-rich interaction domain 5B)
- TXNIP (thioredoxin interacting protein)
- FGFR3 (fibroblast growth factor receptor 3)
- SCNN1A (sodium channel epithelial 1 subunit alpha)
- TOP2A (DNA topoisomerase II alpha)
- OXR1 (oxidation resistance 1)
- CRIP1 (cysteine rich protein 1)
- ASRGL1 (asparaginase and isoaspartyl peptidase 1)
- NEAT1 (nuclear paraspeckle assembly transcript 1)
- MAGEA3 (MAGE family member A3)
- DRC9 (dynein regulatory complex subunit 9)
- TOM1L1 (target of myb1 like 1 membrane trafficking protein)
- PKIA (cAMP-dependent protein kinase inhibitor alpha)
- TNFAIP3 (TNF alpha induced protein 3)
- PBX3 (PBX homeobox 3)
- PDGFRA (platelet derived growth factor receptor alpha)
- TSC22D3 (TSC22 domain family member 3)
- SCYL3 (SCY1 like pseudokinase 3)
- PROM1 (prominin 1)
- TBC1D31 (TBC1 domain family member 31)
- MAGEA6 (MAGE family member A6)
- IGFBP2 (insulin like growth factor binding protein 2)
- LPL (lipoprotein lipase)
- OFD1 (OFD1 centriole and centriolar satellite protein)
- KDM3A (lysine demethylase 3A)
- HILPDA (hypoxia inducible lipid droplet associated)
- IGF2BP3 (insulin like growth factor 2 mRNA binding protein 3)
- H2BC5 (H2B clustered histone 5)
- DEPP1 (DEPP autophagy regulator 1)
- COQ8A (coenzyme Q8A)
- ZW10 (zw10 kinetochore protein)
- ATF3 (activating transcription factor 3)
- H1-2 (H1.2 linker histone, cluster member)
- SFRP4 (secreted frizzled related protein 4)
- RGS1 (regulator of G protein signaling 1)
- DLK1 (delta like non-canonical Notch ligand 1)
- SNHG32 (small nucleolar RNA host gene 32)
- RNF13 (ring finger protein 13)
- RND3 (Rho family GTPase 3)
- EPHA3 (EPH receptor A3)
- KLF6 (KLF transcription factor 6)
- PLBD1 (phospholipase B domain containing 1)

Down-regulated or lower (57):
- IGLV3-19 (immunoglobulin lambda variable 3-19)
- HINT1 (histidine triad nucleotide binding protein 1)
- COL15A1 (collagen type XV alpha 1 chain)
- IGL (immunoglobulin lambda locus)
- MALL (mal, T cell differentiation protein like)
- IGKC (immunoglobulin kappa constant)
- IGLV2-23 (immunoglobulin lambda variable 2-23)
- REG3A (regenerating family member 3 alpha)
- PCNA (proliferating cell nuclear antigen)
- IGHD (immunoglobulin heavy constant delta)
- RPS6KA2 (ribosomal protein S6 kinase A2)
- THBS1 (thrombospondin 1)
- SLC7A5 (solute carrier family 7 member 5)
- MAF (MAF bZIP transcription factor)
- C1QA (complement C1q A chain)
- H2AZ1 (H2A.Z variant histone 1)
- COL3A1 (collagen type III alpha 1 chain)
- TUBA4A (tubulin alpha 4a)
- CEACAM5 (CEA cell adhesion molecule 5)
- GNG10 (G protein subunit gamma 10)
- JCHAIN (joining chain of multimeric IgA and IgM)
- CCND2 (cyclin D2)
- SCD (stearoyl-CoA desaturase)
- CD24 (CD24 molecule)
- CCND1 (cyclin D1)
- GNAS (GNAS complex locus)
- CXCL11 (C-X-C motif chemokine ligand 11)
- IGLJ3 (immunoglobulin lambda joining 3)
- MICAL2 (microtubule associated monooxygenase, calponin and LIM domain containing 2)
- OLFM4 (olfactomedin 4)
- IGKV1-5 (immunoglobulin kappa variable 1-5)
- IGKV4-1 (immunoglobulin kappa variable 4-1)
- PRSS2 (serine protease 2)
- SFN (stratifin)
- YTHDF2 (YTH N6-methyladenosine RNA binding protein F2)
- MPO (myeloperoxidase)
- VAMP3 (vesicle associated membrane protein 3)
- C1QB (complement C1q B chain)
- KRT6B (keratin 6B)
- CDC25B (cell division cycle 25B)
- IDI1 (isopentenyl-diphosphate delta isomerase 1)
- ASNS (asparagine synthetase (glutamine-hydrolyzing))
- SLC16A1 (solute carrier family 16 member 1)
- REG1B (regenerating family member 1 beta)
- CDC25A (cell division cycle 25A)
- CXCL13 (C-X-C motif chemokine ligand 13)
- IGHM (immunoglobulin heavy constant mu)
- DEGS1 (delta 4-desaturase, sphingolipid 1)
- PRKCB (protein kinase C beta)
- PPP3CA (protein phosphatase 3 catalytic subunit alpha)
- LUM (lumican)
- MSMO1 (methylsterol monooxygenase 1)
- PLXNC1 (plexin C1)
- COL1A1 (collagen type I alpha 1 chain)
- REG1A (regenerating family member 1 alpha)
- MAT2A (methionine adenosyltransferase 2A)
- FYB1 (FYN binding protein 1)

Set: LJP005 SKBR3 3H-torin-2-0.37
